Organism: Homo sapiens
Source: Harmonizome dataset CM4AI KOLF21J CRISPRi Gene Perturbation Atlas
Set type: gene perturbation
Association: gene-gene perturbation associations by differential expression of gene A following perturbation of gene B
Measurement: gene expression by RNA-seq

Increased expression (284):
NMBR, ZNF750, CIMIP3, SFN, FRAT1, UCMA, CFAP47, PLEKHA5, APBB3, RBM46, KLRB1, SYTL5, STOML1, PABPC4L, GPR119, ISM2, SRRM5, RTP1, SCN10A, FAM78A, PROC, NPPA, ACOX2, PRSS22, HPD,
HLA-DMB, SGCZ, PRDM1, GJD2, RPL3L, REXO5, WFDC1, FSCN3, LTF, C1orf146, GMFG, PTGER2, XCL1, TUBB1, NAGS, VAMP5, TRIM74, ASIC3, C11orf87, BIRC3, CA7, GDF6, CRIP1, MAGIX, TMEM40,
FNDC3A, CHTF8, SLC22A4, TIE1, ALDH8A1, PRSS27, GRM2, HLA-DPA1, GALR3, UGT2B7, OC90, F2, CX3CR1, HNF1B, NHLH1, SPINK13, BHLHE41, PTK6, CYP26A1, RASGRF1, CKM, HHEX, ULBP1, ECT2L, TAS2R5,
EIF2AK4, ZIC4, SH3TC1, BTN3A3, TXLNB, LRRD1, DDX43, DNAI2, KCNG2, CATSPER1, CHRD, CRLF2, TEX101, ZBTB16, ACTL8, ZC3H11C, TMEM229A, ATP13A5, ARHGEF38, CARD14, RGS22, ALG10B, C8orf48, PDZD9, CCDC63,
ELSPBP1, TMEM171, IL1R1, KCNJ8, SLC22A13, TMEM151A, OVOL1, TP73, PI15, LIPH, ALOX12, PRICKLE4, ADRB2, PDYN, EPPIN, SLC35G5, WNT3A, PABPC1L2B, AMIGO3, RSAD2, MPIG6B, WFDC6, NPFFR1, SERINC4, CD53,
TMEM225B, ODF1, NIF3L1, CLEC18C, IL1A, PRM1, ERFE, MR1, ZNF703, SAXO4, GPRASP3, TAFA3, C11orf91, C11orf96, ETNPPL, CLRN1, CXCR4, SSC5D, SLC22A24, IL26, OTP, AGA-DT, GBX2, LRRN4, EPCIP,
CCDC170, LRRC24, GSDMA, SEZ6L, EXD1, C11orf42, FBXO40, GLYATL1B, IGF1, SERTM2, ZNF593OS, LOC124902436, CIMAP1B, RIBC1, CALY, CLUL1, CFP, GLYATL3, TSSK1B, ADAM20, AMDHD1, RGPD5, TEX38, SLC34A2, RHCE,
AGBL4, UNC5CL, RTN4RL1, GOLGA6L10, BCAS1, SPDYE2B, TBC1D3L, TMEM52B, TET2, TRIM31, DCST1, GPRASP1, IRX1, LPA, OR14A2, TMEM88, IL32, MMP10, TRPC7, CFAP65, NAP1L5, TENT5C, IL12A, ZNF471, PTGDS,
IRAG2, CIDEA, PRPSAP1, CPZ, ADGRF5, SLITRK6, HS3ST6, DCAF12L2, FUT6, STAB1, CBFA2T3, NPAS4, PDGFRA, ZFP69, A4GALT, NID2, RHOV, ADO, DVL2, TADA2A, ABHD2, IKBKB, LZTS1, RNASEK, ZDHHC8,
UBE2D2, DNASE1L1, PREX2, BMP4, STK32B, KNTC1, TAS2R30, RTN2, ADM2, PHKB, SYN2, KIAA1958, YBX1, PLEKHA7, NEDD4L, ZNF669, HPCAL4, SOX10, PCSK4, IPO7, RAB11FIP3, GKAP1, DPM1, HBS1L, ZNF576,
THSD7A, FANCB, HPS5, CDV3, MAGI2, PNISR, SOCS2, KIAA0825, FARSA, MTRF1L, VWDE, TMEM64, LIMA1, DNM3, CORT, TMEM269, MAMSTR, CUL4B, TCEAL2, ANKRD52, ADGRL1, MYCN, TIMP3, AGPAT5, RALGDS,
SHISA5, RNF220, DENND5B, PLK2, ZNF302, SDCCAG8, ATG16L1, IKZF4, NCS1

Decreased expression (134):
- ZNF23 (zinc finger protein 23)
- TLCD2 (TLC domain containing 2)
- CCDC192 (coiled-coil domain containing 192)
- SLC26A5 (solute carrier family 26 member 5)
- TMEM278 (transmembrane protein 278)
- CNGA4 (cyclic nucleotide gated channel subunit alpha 4)
- CYSRT1 (cysteine rich tail 1)
- OPN1SW (opsin 1, short wave sensitive)
- POU5F2 (POU domain class 5, transcription factor 2)
- THEM6 (thioesterase superfamily member 6)
- REEP1 (receptor accessory protein 1)
- ATG2A (autophagy related 2A)
- ZNF536 (zinc finger protein 536)
- PAQR6 (progestin and adipoQ receptor family member 6)
- PRXL2B (peroxiredoxin like 2B)
- TP53TG5 (TP53 target 5)
- LRRIQ4 (leucine rich repeats and IQ motif containing 4)
- NOXA1 (NADPH oxidase activator 1)
- TM6SF1 (transmembrane 6 superfamily member 1)
- PYDC1 (pyrin domain containing 1)
- LYSMD1 (LysM domain containing 1)
- NPNT (nephronectin)
- NME5 (NME/NM23 family member 5)
- CHGB (chromogranin B)
- SPDYA (speedy/RINGO cell cycle regulator family member A)
- HPGD (15-hydroxyprostaglandin dehydrogenase)
- ZFP3 (ZFP3 zinc finger protein)
- ARRDC2 (arrestin domain containing 2)
- ZNF324 (zinc finger protein 324)
- PEAK1 (pseudopodium enriched atypical kinase 1)
- MINAR1 (membrane integral NOTCH2 associated receptor 1)
- CDHR4 (cadherin related family member 4)
- MROH7 (maestro heat like repeat family member 7)
- CDH12 (cadherin 12)
- RNF128 (ring finger protein 128)
- DUSP13B (dual specificity phosphatase 13B)
- PTH2R (parathyroid hormone 2 receptor)
- TMT1B (thiol methyltransferase 1B)
- DPH1 (diphthamide biosynthesis 1)
- IL6ST-DT (IL6ST divergent transcript)
- LRRTM2 (leucine rich repeat transmembrane neuronal 2)
- RND1 (Rho family GTPase 1)
- EFCAB12 (EF-hand calcium binding domain 12)
- JHY (junctional cadherin complex regulator)
- ZNF132 (zinc finger protein 132)
- CCDC194 (coiled-coil domain containing 194)
- SLC17A6 (solute carrier family 17 member 6)
- SPATA24 (spermatogenesis associated 24)
- RFC2 (replication factor C subunit 2)
- KICS2 (KICSTOR subunit 2)
- RUMY2 (RUMY family member 2)
- RASAL1 (RAS protein activator like 1)
- REDIC1 (regulator of DNA class I crossover intermediates 1)
- SIX5 (SIX homeobox 5)
- SH3BP5L (SH3 binding domain protein 5 like)
- RASL10B (RAS like family 10 member B)
- TUBA1A (tubulin alpha 1a)
- MN1 (MN1 proto-oncogene, transcriptional regulator)
- LNX1 (ligand of numb-protein X 1)
- THNSL1 (threonine synthase like 1)
- ZNF696 (zinc finger protein 696)
- CRTC2 (CREB regulated transcription coactivator 2)
- ACTG2 (actin gamma 2, smooth muscle)
- MICAL2 (microtubule associated monooxygenase, calponin and LIM domain containing 2)
- ZNF723 (zinc finger protein 723)
- SPRY1 (sprouty RTK signaling antagonist 1)
- INF2 (inverted formin 2)
- ATP5MF (ATP synthase membrane subunit f)
- IRF1 (interferon regulatory factor 1)
- BICC1 (BicC family RNA binding protein 1)
- SELENOV (selenoprotein V)
- CPEB1 (cytoplasmic polyadenylation element binding protein 1)
- LMBRD2 (LMBR1 domain containing 2)
- RASSF8 (Ras association domain family member 8)
- PNKD (PNKD metallo-beta-lactamase domain containing)
- CDCA8 (cell division cycle associated 8)
- GALNT18 (polypeptide N-acetylgalactosaminyltransferase 18)
- ZNF765 (zinc finger protein 765)
- CA2 (carbonic anhydrase 2)
- ZBTB12 (zinc finger and BTB domain containing 12)
- CRELD1 (CRELD disulfide isomerase 1)
- SNAP47 (synaptosome associated protein 47)
- EMP3 (epithelial membrane protein 3 (MAM blood group))
- PRPF31 (pre-mRNA processing factor 31)
- TRAPPC12 (trafficking protein particle complex subunit 12)
- DENND6B (DENN domain containing 6B)
- CCL2 (C-C motif chemokine ligand 2)
- SEMA3B (semaphorin 3B)
- SLCO4C1 (solute carrier organic anion transporter family member 4C1)
- ZNF213 (zinc finger protein 213)
- NAA38 (N-alpha-acetyltransferase 38, NatC auxiliary subunit)
- RDH11 (retinol dehydrogenase 11)
- RPS5 (ribosomal protein S5)
- ATP8B1 (ATPase phospholipid transporting 8B1)
- TASOR (transcription activation suppressor)
- TMEM80 (transmembrane protein 80)
- NTHL1 (nth like DNA glycosylase 1)
- WDR45B (WD repeat domain 45B)
- SSTR2 (somatostatin receptor 2)
- ANKRD34B (ankyrin repeat domain 34B)
- ZHX1 (zinc fingers and homeoboxes 1)
- CD163L1 (CD163 molecule like 1)
- PCDHGA6 (protocadherin gamma subfamily A, 6)
- ERGIC1 (endoplasmic reticulum-golgi intermediate compartment 1)
- PAQR5 (progestin and adipoQ receptor family member 5)
- ZNF619 (zinc finger protein 619)
- ST6GALNAC3 (ST6 N-acetylgalactosaminide alpha-2,6-sialyltransferase 3)
- NR2C2AP (nuclear receptor 2C2 associated protein)
- NRAS (NRAS proto-oncogene, GTPase)
- FBXO46 (F-box protein 46)
- MED16 (mediator complex subunit 16)
- ISCA1 (iron-sulfur cluster assembly 1)
- SLC15A3 (solute carrier family 15 member 3)
- RHOD (ras homolog family member D)
- ATP13A1 (ATPase 13A1)
- WDHD1 (WD repeat and HMG-box DNA binding protein 1)
- CYBA (cytochrome b-245 alpha chain)
- POLDIP2 (DNA polymerase delta interacting protein 2)
- ZNF19 (zinc finger protein 19)
- GFOD2 (Gfo/Idh/MocA-like oxidoreductase domain containing 2)
- NOL11 (nucleolar protein 11)
- THEMIS2 (thymocyte selection associated family member 2)
- CCDC142 (coiled-coil domain containing 142)
- ARF6 (ARF GTPase 6)
- GNG7 (G protein subunit gamma 7)
- ANTKMT (adenine nucleotide translocase lysine methyltransferase)
- ZNF460 (zinc finger protein 460)
- LYSMD3 (LysM domain containing 3)
- BABAM2 (BRISC and BRCA1 A complex member 2)
- ATP5PB (ATP synthase peripheral stalk-membrane subunit b)
- GOLGA3 (golgin A3)
- PRPF39 (pre-mRNA processing factor 39)
- SUB1 (SUB1 regulator of transcription)
- USP1 (ubiquitin specific peptidase 1)

Gene list: MCM8
minichromosome maintenance complex component 8. The protein encoded by this gene is one of the highly conserved mini-chromosome maintenance proteins (MCM) that are essential for the initiation of eukaryotic genome replication. The hexameric protein complex formed by the mini-chromosome maintenance proteins is a key component of the pre-replication complex and may be involved in the formation of replication forks and in the recruitment of other DNA replication related proteins. This protein contains the central domain that is conserved among the mini-chromosome maintenance proteins. The encoded protein may interact with other mini-chromosome maintenance proteins and play a role in DNA replication. This gene may be associated with length of reproductive lifespan and menopause. Alternatively spliced transcript variants encoding distinct isoforms have been described. [provided by RefSeq, Jul 2013] (NCBI Entrez Gene Database, 84515)
